Organism: Homo sapiens
Source: Enrichr library LINCS L1000 Chem Pert
Set type: genes differentially expressed after treatment with a drug or compound
Resource: https://clue.io/

Up-regulated or higher (61):
AAK1, ABCD3, ANK2, AP2S1, APOE, ARHGAP33, ASRGL1, ATP2C1, ATP6V0A1, BHLHE40, C2CD5, CBLL1, CCKBR, CDK4, COL8A2, COPS7B, COPS8, CUL9, CYP3A43, DAPK1, DDX4, DPM3, DTL, DYNC2LI1, EDEM2,
EIF1AX, FBXO9, FFAR2, GYS1, HFE, IL27RA, ITCH, ITIH4, JUN, KCNMA1, KLRC3, LAP3, MRM1, NOTCH1, NPEPL1, NPHP4, NPTN, NQO2, NR0B1, NR0B2, PEX1, PPFIBP1, PPFIBP2, PPIA, PTK2B,
PTMA, PTPN22, RIMS2, RREB1, SMC1A, SMYD3, TGM2, TPSB2, VEGFA, ZC3H7B, ZNF329

Down-regulated or lower (36):
- ABCC3 (ATP binding cassette subfamily C member 3)
- ADCY2 (adenylate cyclase 2)
- AGGF1 (angiogenic factor with G-patch and FHA domains 1)
- AKR1C1 (aldo-keto reductase family 1 member C1)
- ALDOA (aldolase, fructose-bisphosphate A)
- ANKRA2 (ankyrin repeat family A member 2)
- ARHGAP25 (Rho GTPase activating protein 25)
- ARHGEF2 (Rho/Rac guanine nucleotide exchange factor 2)
- ARID3B (AT-rich interaction domain 3B)
- ART3 (ADP-ribosyltransferase 3 (inactive))
- ATP2A3 (ATPase sarcoplasmic/endoplasmic reticulum Ca2+ transporting 3)
- ATP5PO (ATP synthase peripheral stalk subunit OSCP)
- AURKA (aurora kinase A)
- BCL7A (BAF chromatin remodeling complex subunit BCL7A)
- BGN (biglycan)
- BNC2 (basonuclin zinc finger protein 2)
- CASKIN2 (CASK interacting protein 2)
- CHST3 (carbohydrate sulfotransferase 3)
- CIB2 (calcium and integrin binding family member 2)
- CRB1 (crumbs cell polarity complex component 1)
- DDR1 (discoidin domain receptor tyrosine kinase 1)
- DOC2B (double C2 domain beta)
- EHD1 (EH domain containing 1)
- EPB41L1 (erythrocyte membrane protein band 4.1 like 1)
- G3BP2 (G3BP stress granule assembly factor 2)
- GINS3 (GINS complex subunit 3)
- HNRNPH2 (heterogeneous nuclear ribonucleoprotein H2)
- NALF2 (NALCN channel auxiliary factor 2)
- NAP1L1 (nucleosome assembly protein 1 like 1)
- NTRK2 (neurotrophic receptor tyrosine kinase 2)
- PPP2R5D (protein phosphatase 2 regulatory subunit B'delta)
- RFX5 (regulatory factor X5)
- TERF2IP (TERF2 interacting protein)
- TP53BP2 (tumor protein p53 binding protein 2)
- TSPAN4 (tetraspanin 4)
- USP22 (ubiquitin specific peptidase 22)

Set: CPC015 A375 6H-amlodipine besylate-10.0
